GPR107 knockdown 96h MCF7
Homo sapiens, Enrichr library L1000 Kinase and GPCR Perturbations

Set type: genes differentially expressed after knockdown, knockout, mutation or overexpression of the named gene
Resource: https://clue.io/

Up-regulated or higher (300):
ABHD6, ADGRE3, ADIPOR2, ADRB2, AGPAT3, ALX1, ANTXR1, ANXA2P3, APAF1, ARAP1, ARFGAP3, ARL3, ASCL3, ATAD5, ATP10B, ATP2C2, ATP5MC1, B9D2, BIN1, BMP10, BMPR1A, BNIP3, BNIP3L, BTN2A3P, C13ORF41,
C22orf46P, CABP5, CANT1, CASP9, CCPG1, CD247, CD80, CDK5RAP2, CEACAM6, CETN3, CHAD, CHRNB2, CHST10, CHST7, CIDEA, CMA1, CMKLR2, CNGB3, CNNM2, CRTC1, CST8, CTLA4, CYLD, CYP19A1, DAB2,
DAXX, DCPS, DERL2, DIAPH1, DIDO1, DIS3, DKC1, DNAH7, DNAJC6, DNASE1L2, DRC4, DRD5, DSG3, EAPP, ECSIT, EGR1, EID1, EIF3L, EIF3M, EIF4A2, EIF4B, ELOVL4, EOLA1, EOLA2, EP300,
EPS15L1, ERC2-IT1, ERGIC3, ERMP1, ERP44, EXTL1, FABP3, FABP7, FCER1A, FGF17, FGF7, FKBP14, FKBP1A, FLT4, FMR1, FRAS1, FTO, GATA3, GDF5, GIPR, GJD2, GOLGB1, GPX5, GRIN1, GSN-AS1,
GSTZ1, H2BC12, H2BC12L, HCG4, HEY2, HHIPL2, HLA-DOA, HMCES, HMGN5, HMGXB3, HOXC8, HRH3, HSPD1, HYMAI, HYOU1, IBA57, IFT122, IRAK4, ITFG1, ITGA9, KCMF1, KCNA2, KCNG1, KCNIP2, KCNJ5,
KCNJ9, KHDRBS2, KIR3DL3, KLHL28, KRI1, KSR1, LAGE3, LALBA, LAX1, LDHC, LGI2, LILRB5, LMTK1, LNPEP, LOC100129361, LOC100507009, LOC100507619, LOC157627, LOC399904, LOC440792, LPIN1, LRP2BP, LYVE1, MAMLD1, MAP1LC3C,
MBOAT7, MCCC2, ME2, MED14, MINDY3, MINK1, MLX, MMP25, MNX1, MPP2, MRNIP, MRPL40, MRPL42, MTHFR, MTMR14, MVK, MYL6, NASP, NPIPB3, NRG2, NRSN2, NSD3, NTSR2, NUDT9, ODF1,
OLAH, OR1F2P, OR2H1, ORMDL2, PAICS, PCSK6, PDE1C, PDE6G, PEMT, PFKFB2, PHLDB1, PHYHIP, PIGO, PIN4, PLAAT2, PLAG1, PLCB2, PLS1, POLR3E, PPP1R10, PPP2R5A, PPP3CC, PRDX2, RAB20, RAB35,
RAPGEF1, RB1CC1, RFX3, RGS11, RGS7, RHAG, RHOA, RHOBTB2, RNF141, RNF220, RPL39, RPS24, RPS27A, RPS29, RRP15, RRP8, SASH1, SAXO6, SCARB1, SDF2, SDHB, SEPTIN11, SEPTIN4, SH3BP5, SIAH1,
SIRPG, SIX2, SKIC8, SLC1A4, SLC25A4, SLC35A3, SLC52A1, SLCO2A1, SMARCA5, SNAPC3, SNORA21, SNRPA1, SOCS7, SORBS2, SP140, SPEN, SPP1, SQOR, SRY, SSBP3, ST8SIA5, STAMBP, STAT6, STEAP1B, STIM1,
STRAP, STXBP5L, SUN1, SYT12, TBC1D2B, TEX41, TFG, TGFBR1, THBS3, THTPA, TIAM1, TM2D1, TMEM177, TMEM212, TMEM260, TMEM53, TMEM87A, TNFSF11, TNP1, TNRC6B, TOM1, TRA2A, TRAF3IP2, TRAPPC9, TRGV5,
TRPC2, TRPV5, TSHZ2, TSPAN1, UBASH3A, UBQLN4, UGGT2, VAV3, VGLL3, VPS53, WASHC5, WDR73, WFDC8, WWP2, ZBTB43, ZFP64, ZIC3, ZIC4, ZMYM2, ZMYND8, ZNF189, ZNF324B, ZNF516, ZSCAN32, ZXDC

Down-regulated or lower (300):
KIAA1614, AVP, LOC400084, SESN1, PARD3, NKX6-1, PAQR6, AANAT, ETV4, FLII, UBTF, MMP20, ARHGEF3, KHDC4, WDR4, PMP2, TONSL, SOX1, ARPC4, SENP7, POLD1, PITPNM3, OR2F2, CLDN14, NFKBIE,
RPS18, PLXNA2, POLRMT, GALR2, HAND2-AS1, CYP39A1, TIMM9, RPIA, TADA2A, CAPN5, FAM66D, LOC284244, FGF23, MLLT10, CLDN9, RBMXL2, SHBG, ABL2, SYNPO2L, AMDHD2, LATS1, F2RL3, NUFIP1, KRT19P2, CLSPN,
CAMTA1, RANGAP1, NMUR1, TNP2, IQCH, NPTXR, FANCG, PGK2, STX3, ESRRB, CNTNAP3B, MOS, HTR1D, RPL41, TEDC2, ALX3, FGF18, FCN3, COG2, LUC7L, RNF216, SEPTIN8, EHMT2, SLC12A1, GPT,
SPO11, EMSY, IFRD2, PCCB, LINC00472, SKP2, DLX4, SRRM1, CAPN10, KLF12, FAM215A, MEFV, NFKBIA, KIF25-AS1, ZNHIT3, UBE2M, POU3F3, NPPA, ADARB1, GPRC5C, IL37, KHSRP, PRPS1L1, CYP2R1, TREH,
WNT6, OR7E24, MAP3K9, EEF1A1, DNM2, EPM2A, CYP7A1, PPP2CA, LOC100131532, SQSTM1, MKKS, KDM5C, RPS13, SDAD1, PCNA, CFAP298, SLC25A42, LIPE, ADRB3, EIF4G1, CACNA1S, OR7E19P, MMRN1, DRG2, APC2,
PTGDR, ZNF639, FEM1B, IRF2BP1, ASB1, BICD2, SPATA1, OR10H2, RPLP1, LIMD1, ABCB8, DBT, ZNRD2, APOOL, KIF24, DCAF15, RBM15B, FETUB, CPLX2, GRID2, TMPRSS11E, PML, SYNGR4, RPN1, RPS10,
SPSB1, ALX4, KPNA3, GMNN, SLC4A4, GABRQ, B3GALT5, LCAT, FZR1, UPK3A, LRRC8E, CRYBG2, ATIC, HNF4G, UFM1, PDYN, KIR2DL1, CNDP2, HNRNPC, ZNF471, TSSK1B, STUB1, SLURP1, LMX1B, SLC1A7,
CENPA, TCP11, KCNK13, ECEL1, BNIP1, MYCBP2, DDX28, BCL7C, GRIN2D, PAX7, PIN1P1, L3MBTL1, EPN2, NDUFAF5, PATJ, EHBP1L1, INSIG1, CALR, IL4, WDR62, ZPR1P1, CACTIN, SPRY4, LOC441601, SMAD2,
IRGC, GCM1, ADRA1D, SPAG11B, SMG9, DSPP, FER1L4, ADAM30, DGKQ, HOXD12, APOBEC2, ARHGAP35, PHF2, RPP40, ARAP3, PCDHA2, ILK, UBR4, TEX28, TYMS, UBE2O, ARHGEF10, SNRPB2, GRK2, PAIP2B,
RPL30, RPLP0, LRRC20, MAU2, GTF2H4, IFNG, RAD9A, DEFA5, SYT1, SHH, P2RX3, KIF22, DEFA6, RNASE4, GOSR2, PILRB, MRPS34, NAAA, OTC, C1orf216, CPSF1, TLR4, NDUFA10, ZBTB17, LIPC,
GATA2, RERGL, CDC42, AMOT, TRIM27, CTAGE11P, SMNDC1, PRDM16, PLXNB3, LIMK1, IL36R, DONSON, GPR45, LMTK2, PCDHGA11, SLC6A2, FOXL1, DRD4, RXFP3, LYPLA2P1, GDF11, YME1L1, KANK1, KRT8P12, KLHL23,
SUPT5H, GPR4, MTCL2, GPX3, CDK5RAP1, NKG7, CDK19, BHMT, CDC45, PCK2, HSP90AB1, KCNC2, RPL23A, MORF4L1, ANKRD40CL, IPO4, WASF1, IGFBP6, LPAR2, LARP4B, PLXNB1, TBC1D8B, CAST, PIAS4, SPAG11A
